Gene set: CPC004 PC3 6H-forskolin-10.0
Species: Homo sapiens
Database: Enrichr library LINCS L1000 Chem Pert
Set type: genes differentially expressed after treatment with a drug or compound
Resource: https://clue.io/

Up-regulated or higher (21):
ADRA1A, RTN3, ARHGAP28, FASTKD1, ARHGAP35, ANK2, PTPRC, LILRB3, CDC14B, NRP1, CD7, CLEC16A, APMAP, FAM234B, VIPAS39, CEP135, ARHGAP33, EN1, NFX1, NPR2, AKAP13

Down-regulated or lower (10):
APOC1 ASAP2 CTSD DAG1 FGFR3 FTSJ1 P4HA2 PHGDH SKIC2 SLC5A6
